Organism: Homo sapiens
Source: Harmonizome dataset Tahoe Therapeutics Tahoe 100M Perturbation Atlas
Set type: drug perturbation
Association: gene-drug perturbation associations by differential expression of gene following drug perturbation
Measurement: gene expression by RNA-seq

Increased expression (100):
- TRIO (trio Rho guanine nucleotide exchange factor)
- NDRG1 (N-myc downstream regulated 1)
- CADM1 (cell adhesion molecule 1)
- COL6A3 (collagen type VI alpha 3 chain)
- SERPINE1 (serpin family E member 1)
- KCNMA1 (potassium calcium-activated channel subfamily M alpha 1)
- VEGFA (vascular endothelial growth factor A)
- ATP13A3 (ATPase 13A3)
- UBR5 (ubiquitin protein ligase E3 component n-recognin 5)
- PTK2 (protein tyrosine kinase 2)
- FNDC3B (fibronectin type III domain containing 3B)
- PDE10A (phosphodiesterase 10A)
- GBE1 (1,4-alpha-glucan branching enzyme 1)
- ZNF292 (zinc finger protein 292)
- SPOCK1 (SPARC (osteonectin), cwcv and kazal like domains proteoglycan 1)
- ZFAND3 (zinc finger AN1-type containing 3)
- HIVEP2 (HIVEP zinc finger 2)
- DLG1 (discs large MAGUK scaffold protein 1)
- NAV2 (neuron navigator 2)
- BNIP3L (BCL2 interacting protein 3 like)
- ANKRD11 (ankyrin repeat domain 11)
- RERE (arginine-glutamic acid dipeptide repeats)
- MYH9 (myosin heavy chain 9)
- JARID2 (jumonji and AT-rich interaction domain containing 2)
- P4HA1 (prolyl 4-hydroxylase subunit alpha 1)
- SPARC (secreted protein acidic and cysteine rich)
- ERRFI1 (ERBB receptor feedback inhibitor 1)
- MRTFA (myocardin related transcription factor A)
- DOCK5 (dedicator of cytokinesis 5)
- CDH13 (cadherin 13)
- SETD5 (SET domain containing 5)
- PLOD2 (procollagen-lysine,2-oxoglutarate 5-dioxygenase 2)
- FMNL2 (formin like 2)
- KMT2E (lysine methyltransferase 2E (inactive))
- ADAM17 (ADAM metallopeptidase domain 17)
- SMAD3 (SMAD family member 3)
- ELL2 (elongation factor for RNA polymerase II 2)
- RASA2 (RAS p21 protein activator 2)
- RICTOR (RPTOR independent companion of MTOR complex 2)
- COPA (coat protein complex I subunit alpha)
- HIPK2 (homeodomain interacting protein kinase 2)
- TIMP3 (TIMP metallopeptidase inhibitor 3)
- MED13L (mediator complex subunit 13L)
- ITGA2 (integrin subunit alpha 2)
- QKI (QKI, KH domain containing RNA binding)
- PABPC1 (poly(A) binding protein cytoplasmic 1)
- CAMTA1 (calmodulin binding transcription activator 1)
- STC1 (stanniocalcin 1)
- RUNX1 (RUNX family transcription factor 1)
- GOLGA4 (golgin A4)
- KMT2C (lysine methyltransferase 2C)
- NAMPT (nicotinamide phosphoribosyltransferase)
- TFG (trafficking from ER to golgi regulator)
- AKT3 (AKT serine/threonine kinase 3)
- SPAG9 (sperm associated antigen 9)
- HIP1 (huntingtin interacting protein 1)
- RAB6A (RAB6A, member RAS oncogene family)
- CCNY (cyclin Y)
- ESYT2 (extended synaptotagmin 2)
- RNF145 (ring finger protein 145)
- ERO1A (endoplasmic reticulum oxidoreductase 1 alpha)
- WSB1 (WD repeat and SOCS box containing 1)
- SQLE (squalene epoxidase)
- HELZ (helicase with zinc finger)
- B2M (beta-2-microglobulin)
- PDE8A (phosphodiesterase 8A)
- RLF (RLF zinc finger)
- UBA6 (ubiquitin like modifier activating enzyme 6)
- FAM13A (family with sequence similarity 13 member A)
- LPP (LIM domain containing preferred translocation partner in lipoma)
- USP3 (ubiquitin specific peptidase 3)
- RBMS3 (RNA binding motif single stranded interacting protein 3)
- ITCH (itchy E3 ubiquitin protein ligase)
- PDIA6 (protein disulfide isomerase family A member 6)
- TMEM165 (transmembrane protein 165)
- ARRDC3 (arrestin domain containing 3)
- PSD3 (pleckstrin and Sec7 domain containing 3)
- BHLHE40 (basic helix-loop-helix family member e40)
- KLF7 (KLF transcription factor 7)
- EFNA5 (ephrin A5)
- TSC22D2 (TSC22 domain family member 2)
- MACF1 (microtubule actin crosslinking factor 1)
- TNIP1 (TNFAIP3 interacting protein 1)
- MKLN1 (muskelin 1)
- UGCG (UDP-glucose ceramide glucosyltransferase)
- GRB10 (growth factor receptor bound protein 10)
- DYRK1A (dual specificity tyrosine phosphorylation regulated kinase 1A)
- OGA (O-GlcNAcase)
- SLC5A3 (solute carrier family 5 member 3)
- IGF2BP2 (insulin like growth factor 2 mRNA binding protein 2)
- EGFR (epidermal growth factor receptor)
- DOCK7 (dedicator of cytokinesis 7)
- RBPJ (recombination signal binding protein for immunoglobulin kappa J region)
- RAB1A (RAB1A, member RAS oncogene family)
- ZCCHC7 (zinc finger CCHC-type containing 7)
- TTC3 (tetratricopeptide repeat domain 3)
- MMAB (metabolism of cobalamin associated B)
- PPP2R2A (protein phosphatase 2 regulatory subunit Balpha)
- SNX9 (sorting nexin 9)
- AGAP1 (ArfGAP with GTPase domain, ankyrin repeat and PH domain 1)

Decreased expression (100):
FN1, IGFBP3, HSPA5, FTH1, COL1A1, NKAIN3, COL1A2, LOX, GAPDH, CXCL8, TPM4, TMSB10, FBN1, VCL, RPL35A, OSMR, VIM, LOC112694756, CANX, PARP14, POSTN, COL3A1, DCBLD2, TRPS1, AHNAK,
STAT1, PALLD, ASPH, RRBP1, PDLIM5, TPT1, LTBP1, ITGB1, HDLBP, HMCN1, SAMD9, NABP1, MAP1B, COL6A1, HLA-C, PDE4D, RIGI, GANAB, GLIS3, COL6A2, IFI16, HLA-B, CALD1, ARF1, SOD2,
EGR1, CAVIN1, EEF2, PDE3A, BSG, GNAS, PPP2R3A, MX2, SVIL, IFIT3, NREP, ZFPM2, RPL34, LGALS1, SLC39A14, ARCN1, CD44, NRP1, ACTG1, MMP14, ARL6IP1, GLIPR1, PAPPA, TIMP1, POLR3D,
TMSB4X, SSR3, GBP1, HSPD1, FLNA, LMAN1, TAPBP, SP100, SULF1, NCOA7, LDHA, FKBP10, ISG15, PRSS23, JAK2, CPQ, TENM1, WNT2B, SRPRA, GNL2, FSCN1, MORF4L2, COPB2, PXDN, RFTN1

Gene set: Ornidazole_HS-578T
Ornidazole perturbation in HS-578T cell line (Tahoe Therapeutics)
